Set: HCMV_24Hour_20173022_GSE17948
Species: Homo sapiens
Database: Harmonizome dataset GEO Signatures of Differentially Expressed Genes for Viral Infections
Study: GSE17948
Link: http://www.ncbi.nlm.nih.gov/geo/query/acc.cgi?acc=GSE17948
Set type: virus perturbation
Association: gene-virus associations by differential expression of gene following viral infection
Measurement: gene expression by microarray

Increased expression (300):
DMRT1, IFIT1, ATP2B3, CNP, SLC30A1, GCH1, TENT4A, ADGRE1, ARTN, CTRL, CD86, ETV6, CCL8, TUBA1A, RGL1, PSMA4, ISG15, DECR1, UVRAG, SECTM1, ANXA1, CKAP4, SMAD3, ST3GAL5, UBE2L6,
LOC643634, TRANK1, RBMS1, RNF114, CCR5, CARM1, CBR1, RBCK1, UBC, NMI, RSAD2, TFEC, FKBP1B, IFNA10, CSTF3, LILRB4, IFNA21, JAK2, GPR137B, CDK18, SP100, PSME2, LMO2, STK3, CACNA1A,
GLUL, PSMA2, OAS1, MNX1, MRTFA, HCP5, APOBEC3G, TRIM21, IFITM3, GNB1, MYL12A, PSMB7, TMSB10, MFAP1, IRF5, ZNF250, FMR1, RAB9A, DYNLT1, LGALS3BP, G3BP1, SERPING1, SP110, ABTB2, ADGRE5,
TDRD7, EDN3, ZNF175, ZC3HAV1, ATOX1, TRIM26, CXCL11, ITPA, RABL3, BARD1, EPHB2, TM9SF2, ZNF267, PTPA, EXTL1, GSE1, ANXA4, MAX, DNASE1L3, KLF11, ADAMTS3, IFI16, OVOL2, IL15, TRIM38,
CACNA1D, MS4A2, TLK2, NECTIN2, MYOF, PSMA5, SERPIND1, SNAP25, RIN2, CEP68, NRDC, POM121L9P, CASP10, H2BC13, AKR1A1, BRDT, MFN1, TNPO3, SOS1, ZFYVE26, TRAFD1, RAPGEF2, HIVEP1, BCL2L2, GHRH,
SRGAP2, OPTN, LILRB3, ATP6V1H, COMMD4, BAG1, LGALS9, COX7A2, TNFAIP2, PTOV1-AS1, CTNNA1, COCH, RAP2B, IGF2BP3, NBN, PARP4, TUBB2A, KCTD12, ITSN1, ISG20, ITPR2, STX16, GORASP1, AQP3, CCND2,
FBXO7, BLTP1, HSBP1, QKI, TUBA1B, ARNT2, IFNA5, N4BP2L1, HNRNPD, IFNA4, SAMD4A, AMHR2, PMF1, IL15RA, MGRN1, CALB2, SP140, H2BC14, DKFZP586I1420, TMX1, SP2, TRIAP1, VAMP5, MTHFD2, AZU1,
SCAPER, IFITM1, CD164, BLVRA, SLC31A2, MT1H, MUC1, ATP6V1B2, KIFBP, NCAM1, C2, PML, ZBED1, TOP3B, KCTD17, LAMP3, TOR1B, ATXN7L3B, CLIC4, CFL1, NKX2-1, PRKAA2, NADK, STAT1, MGLL,
FCGR3A, LRP10, OAS2, TBCB, CASP7, RAB3GAP1, RERE, IQGAP2, TESK1, PDE1C, MICA, LGALS3, CAPS, ALOX12, BTN2A1, IGFBP4, RAB13, GBP2, CD3D, ZNF280B, VPS51, SCARB2, MT1A, PDAP1, TNFAIP8,
BIRC2, RASGRP3, DNAJC13, RRBP1, TNNT1, KPNA3, SLC17A1, TNFSF10, OLFML2B, RFTN1, CDS2, ADAR, GBP1, MSL3, NXPH4, TNNC2, KLK1, SAMHD1, LASP1, MT1F, GTF2E2, DPYSL2, N4BP1, IL1A, ELF1,
ZNF135, NDUFA9, TAF6L, MICU1, SYNGR4, NCAM2, SOX12, SNAI2, GOLGA4, NUP205, FUT4, PRKCA, SSB, BTG3, TBX19, CLDN9, KEAP1, RAB5C, TRIM14, MYL3, DGCR6L, TRIM22, MMP24, IFFO1, NPC1,
TRIL, NFE2L3, PRPS2, GATA2, MX2, MVD, DKK4, WASHC4, GGPS1, NUDT3, GRIA3, PLOD3, CASP8, LHFPL2, IFI44L, CDC42EP1, IFNA2, CKB, IFNB1, CHRNB4, IST1, VPS9D1, MKNK1, ANKRD7, SFT2D2

Decreased expression (300):
ECH1, KLHL21, NONO, HERPUD1, SPAG7, TESK2, HCG26, COX8A, SMAD2, RAN, SLC25A3, ARPC2, RNPS1, RUVBL2, FADS1, NUP188, MAPK3, VAMP7, SLC75A1, POLR2F, DCT, COX5B, PRPF40A, ZFHX3, NR3C1,
GABPA, FEZ1, SLC22A6, MAP4K4, CDK13, CFDP1, EIF4EBP2, PXDN, OXSR1, GNE, DNAJC8, KRAS, DCAF11, TOMM20, MFN2, PTDSS1, POP4, GLT8D1, NFATC2IP, CYB5A, HNRNPC, COQ9, MLX, FEN1, BLCAP,
ALOX5AP, R3HCC1, ALDH9A1, ATP6AP1, ALDH7A1, RO60, SKIC2, TRIM13, RSL1D1, EIF4G2, ZNF609, MEIS2, NSMAF, GCN1, CST3, CECR7, RAE1, MPHOSPH6, GOLGA3, POLR2L, LTA4H, ABHD5, NECAP1, POLR2G, BRF1,
TAF5, ABCC3, USP4, NFATC4, UBE4A, LAMTOR5, UCP2, ERLIN2, SNAPC3, TMF1, FBXL5, ASCC2, HIPK1, STRAP, RNF4, INTS9, PTP4A2, UBE2I, PSMC4, SERP1, HS6ST1, HCG4B, TARDBP, PCGF1, CYP11A1,
SLC20A1, FDPS, BTF3, ABCF1, PTMA, ILF2, FOXO3, NMT1, SRSF9, KDELR2, MEN1, PARK7, IGBP1, MYH9, SEC13, ZNF592, AP3B2, TERF1, POFUT2, RBM39, JUN, DRG1, SEC63, TBL3, GTF2E1,
SMOX, SORD, ABCC5, CD8B, PIP, PSMD6, PSMD7, KLHDC10, POLR3C, FLRT2, IVNS1ABP, SLC25A11, STAM, CBFB, PRKCB, TCEAL4, ROCK1, TUSC2, EIF1, SLC10A3, KAT8, LCP1, PIKFYVE, COX4I1, HUWE1,
PAX4, ADCY3, PSMD4, PLA2G5, MTSS1, SDHB, MTMR9, TP53BP1, PSMD5, UNC119, CSRP1, USP34, CYTH2, EVI2A, PNN, TNFRSF14, PUF60, UBA2, HPCAL1, SUZ12, SQLE, ATXN2L, TCF25, PPT1, SEC11A,
CRTAP, RND1, TNFRSF4, CXCR4, UBE2G2, ZBTB48, REL, SLC35A3, BAG6, TRA2A, UBE2V2, TBX2, RPS11, BUD31, ST3GAL6, GLOD4, WWP1, FANCL, CTDNEP1, MED7, P4HA2, SF3A1, DDX21, SET, BAG5,
PRDM2, SRP9, PFDN1, DAGLA, SRRM1, BEST1, EMD, MZF1, SEC14L1, AURKA, DNAJC4, DDB1, RPP14, CDK2AP2, STRA13, YARS1, MINK1, SNU13, RASSF1, PURA, EIF3D, NPEPPS, P4HA1, PRKCI, BSCL2,
RAD21, FBXO46, DESI2, UQCRFS1, ACAA2, TSFM, HDLBP, KHSRP, ATP6V0A1, DDX17, FUBP1, KATNB1, AK2, DES, FTH1, GCDH, PPP1R10, TSNAX, KCTD20, MEA1, SLC25A6, CTBP2, HDGF, TARS1, SH3BP5,
SNAPC2, ACP1, MAN2A2, LAGE3, METAP1, DRC4, TM9SF4, ATP5MG, USP9X, EPRS1, SRRT, OPLAH, CS, RTL8C, ALDH3B1, PSMB1, BTG1, IMMT, STOML2, CDKL2, PEX12, ERCC1, SPOP, DDX5, PCBP2,
NFATC1, TSPO, RRAGA, TPST1, WIZ, DHX16, GPX1, TFPI, PTEN, XRCC5, PGM3, LAMB4, UQCRC1, EMX2, AFAP1, NCKAP1L, MYC, KCNB2, COPS8, PCCA, TPP1, ZNF76, COPS5, RIT1, VPS11
